Organism: Mus musculus
Source: Enrichr library Drug Perturbations from GEO
Set type: genes differentially expressed after treatment with a drug or compound
Resource: http://www.ncbi.nlm.nih.gov/geo/

Up-regulated or higher (349):
Dstn, Txn1, Mrps6, Cyp11b1, Cndp2, Hdac6, Abhd14b, Arpc3, Gm10709, Rpl24, H2bc4, Eci3, Rpl8, Oaz1, Acy1, Rps13, Kcnk1, Slc6a18, Kyat3, Cnbp, Gm16374, H2-T23, Serpina1f, Rpl26, Arg2,
Gjb2, Got1, Rpl36, Slc7a12, Ftl1, Rpl21, Oat, Ly6c1, Csad, H3f3b, Lyz2, Rplp2, Lrpap1, Pcolce, Gcdh, Lpl, Col4a2, Gpi1, Scd1, Aldoa, Rplp0, Hsp90b1, Tle5, Hdc, Rps2,
Rps12, Cd36, Dnajc15, Gpm6a, Gm10268, Ubc, Vnn1, Rps6-ps4, Tsc22d1, Eno1b, Cbr1, Igf2, Acot7, Eif3k, Acy3, Ubb-ps, Hsp90ab1, Tmem52b, Uqcrc1, Hsd3b4, Gm12191, Ppic, Rpl36al, Rpl36a, Rpl7, Chdh,
Rpl23a, LOC100503055, Dad1, Adh1, Rpl31-ps12, Egf, Rpl37rt, Lad1, Mep1b, Slc17a3, Rps8, Ufc1, Psmc4, Acot1, Slc5a10, Rnf24, Ero1a, Fdx1, Igtp, Tcp1, Rpl27a, Eci2, Kap, Actg1, Abcd3,
Gm16409, Hspa5, Akr1b7, Cldn2, Slc3a1, Atp11a, Tgtp1, Rpl13, Ech1, Calr, Laptm4b, Tmt1b, Apoe, Rpl4, Vti1b, Atp1b3, Psmd8, Ftl2-ps, Nop10, Kcnj1, Xpnpep1, Ces1f, Rps16-ps2, Slc25a39, Akr1cl,
H2-Eb1, Fat1, Rps5, Rnaset2b, Slc1a1, Napsa, Efhd1, Ddc, Slc25a11, Ubxn1, Slc22a12, Hspd1, Umod, Pdzk1, Cd74, Pgam1, Actb, Dio1, Rsrp1, Rps28, Csf1r, Slco1a6, Ppp1ca, Rogdi, Chmp4b,
Dazap2, Dynll1, Mdk, Pth1r, Wfdc2, Cd24a, Tmem37, Snx7, Ecm1, Gm10335, Rps10, Psap, Hsd3b1, Gnb2, Gclc, LOC100048552, Tma7, Ghr, Pabpc1, Nudt19, Ceacam1, Eif3f, Eef1b2, Slc22a7, Ndufa9,
Iscu, Clptm1l, Rpl35a, Agt, Ndufs7, Itga6, Mcfd2, Hsp90aa1, Psmc3, Grhpr, Rpl11, Rpl17-ps9, Acadvl, Ndufb10, Emc6, Akr1c14, Cct5, Dcaf11, Ly6a, Akr1c12, Gm8225, Tmem86a, Acadm, Bicc1, Atp6ap1,
Prdx5, Rps4x, Bgn, Rpl5, Shisa5, Rpl32, Creld2, H1f0, Gm6402, Myl12a, Slc23a1, Mal, Pccb, Ppp2r1a, Rpl7a, Cst3, Chchd10, Ehhadh, Mpv17l, Apoo, Rpl14, Decr1, Hpn, Wfdc15b, Echs1,
Arf1, Bdh1, Star, Slc22a19, Acox2, Gstm1, Tax1bp3, Psmc5, H2bc13, Mgp, Rpl10a, Akr1c13, Tmem176b, Nckap1, Gm12508, Sat1, Lyz1, Smagp, Npl, Spidr, Mrps34, 0610005C13Rik, Tmem150a, Atp6v1a, Asah1,
Mrpl42, Kng1, Hnf1b, Abcc3, Plvap, Hoxb5os, Tmsb10, Hadha, Pcbp1, Slc7a9, Rpl18a, Rpl14-ps1, Cers2, Gm6788, Atp5f1b, Rps15a, Rpl35, Cyp4a10, Uba52, Atp5f1a, Slc12a1, S100a11, Erdr1x, Uqcrfs1, Cyp24a1,
Myl9, Aadat, Keg1, Abhd1, Gapdh, Rpl17-ps10, H2ac18, Klk1, B2m, Slc22a13, Rpl12, 9030619P08Rik, Hmgcs2, Vdac2, Mrpl37, Prlr, Defb1, Ghitm, Rpl34, BC094435, Acadl, Nceh1, Aqp1, 2610528J11Rik, Pter,
Rpl10, Ppp1r1a, Guca2b, Ndufa7, Dock9, Rps11, Gm3150, Lrp2, Gclm, Slc6a13, Fam107a, Rpl28, Cldn10, Calm2, Lamtor5, H2-Aa, Gm10269, Cox5b, Manf, Rps26, Cyp4a31, Npy, Cda, Acsl5, Actn4,
Naca, Rpl6, Eif3c, Ssr3, Cpt2, Slc15a2, Gm4076, Pebp1, Rac1, Rps17, Rpl18, Ctsh, Cyp4a14, Chgb, LOC100044627, Rpl23, Cyp2f2, Fau, Hax1, Rps3a1, Prpf8, Hsbp1, Rps18-ps6

Down-regulated or lower (251):
4833439L19Rik, Aass, Acat1, Acsm2, Adipoq, Ahcy, AI314604, Akr1a1, Akr1b1, Akr1c21, Akr7a5, Alb, Aldh6a1, Aldh9a1, Alpl, Ankrd13c, Aqp2, Arl3, Arl6ip1, Asl, Aspa, Ass1, Atp1a1, Atp5f1d, Atp5mc1,
Atp5mc3, Atp5me, Atp5mf, Atp5mk, Atp5pb, Atp6v1f, Atp6v1g1, AY036118, BC089597, Bdh2, Bnip3, C1qbp, C2, Ca14, Ca3, Calb1, Cat, Ccn2, Ccni, Cdc50b, Cela1, Ces1d, Ces1e, Cfd, Cidea,
Clec2h, Cltrn, Cmbl, Cox14, Cox4i1, Cox6c, Cox8b, Coxfa4, Cryl1, Cryz, Csde1, Scp2, Cyb5a, Cyba, Cyp2d26, Cyp2e1, Dbi, Dcxr, Ddt, Dnajb9, Dnajc12, Dnase1, Dusp1, Dync1h1, Eef1a1,
Enpep, Ephx2, F13b, Fabp4, Fam151a, Fhl1, Fmo1, Fmo2, Fnip2, Frmd4b, Fut9, Fxyd2, Fxyd4, G6pc1, Gas2, Gatm, Glul, Glyat, Cycs, Gm10221, Gm13430, GM20253, Gm5526, Gm5805, Gpx1,
Gpx3, Gpx4, Gsta1, Gsta2, Gstp1, Gstt1, Gstt2, H3f5, Hadh, Hba-a2, Hbb-b1, Herpud1, Hibadh, Higd1c, Hint1, Hspa8, Hycc2, Idh1, Ifi27l2a, Igfbp4, Inpp5b, Itgb8, Ivns1abp, Kcnj15, Kcnj16,
Kl, Klf9, Lamp1, Lamp2, Lipa, LOC100503721, LOC100504949, Lrrc58, Maf, Malat1, Man2a1, MARC2, Mdh1, Mdh2, Mela, Micos10, Miox, Morf4l1-ps1, Mt1, Mt2, Mtln, Naa38, Nat8, Nat8f1, Ndfip1,
Ndrg1, Ndufa1, Ndufa13, Ndufa2, Ndufb6, Ndufc1, Ndufc2, Ndufv3, Nme2, Nox4, Nsfl1c, Nus1, Osbpl9, Pacsin2, Pah, Pcbd1, Pcbp2, Pdk4, Pdzk1ip1, Picalm, Pim3, Pipox, Plin2, Pnp, Polr2k,
Ppara, Ppia, Prdx1, Pkd2, Prodh, Prom1, Prss8, Prxl2a, Qdpr, Rida, Rnf128, Zfp36, Rpl22l1, Rpl39, Rpl9, Rplp1, Rps14, Rps27rt, Rps7, S100g, Sar1b, Saraf, Sdc4, Selenbp1, Selenof,
Selenop, Sgk1, Spp1, Slc13a1, Slc17a1, Slc22a1, Slc22a8, Slc2a2, Slc34a1, Slc47a1, Slc4a4, Slc51a, Slc5a12, Slc5a2, Slc67a1, Slc6a19, Slc6a8, Slc7a7, Smpdl3a, Acat2, Sod2, Sord, Spink1, Spp2, Suclg1,
Sult1d1, Swi5, Thrsp, Tinag, Tkt, Tmbim6, Tmem205, Tmem256, Tmem64, Tob1, Tpp1, Tsc22d3, Tstd1, Ttr, Ucp1, Ugt1a10, Ugt2b38, Ugt3a2, Uqcr11, Uqcrb, Uqcrc2, Usp2, Vamp8, Vkorc1, Xist,
Zfp871

Set: coenzyme Q10 5281915 mouse GSE15129 sample 3458
Study: GSE15129
